# GPR78 knockdown 96h HCC515

Organism: Homo sapiens
Source: Enrichr library L1000 Kinase and GPCR Perturbations
Set type: genes differentially expressed after knockdown, knockout, mutation or overexpression of the named gene
Resource: https://clue.io/

Up-regulated or higher (300):
WDR83OS, KCNAB3, USP11, GNAZ, FDFT1, OTOF, HOXA7, GDF10, MID2, KEL, PITPNM3, NR2C1, RBP4, POLR1B, SARDH, SLC35E2B, POPDC2, APBB2, DIAPH2-AS1, SEC14L1, ANKS1B, ALX4, HOXA10, CPLX2, SP4,
IL9R, WTAP, GNAT2, ELOB, KCNQ4, SLC5A1, CSNK2A2, RPL9, KCNJ9, SLC37A1, ACOT13, NPAS1, CXCL12, LPCAT4, AFAP1, NFKB2, QTGAL, RASGRF1, MAN1A2, TPBG, HNF1A, BRPF1, ROBO3, MAMLD1, ZBTB7A,
PPP1R2C, LRRC36, H1-1, USP34, RARB, EPB41L1, MS4A5, BFSP1, TTLL5, FAM3A, PORCN, DBF4B, INO80D, WNT1, RIGI, SCNN1D, DRD4, ADGRF1, KCNB1, MTHFR, CDKL2, KIDINS220, NPY5R, ZNF702P, TAF9B,
PRAMEF12, GRAP, MATN4, MTMR1, UBE2I, CCAR2, OR1F2P, PDP1, CELSR1, YIPF3, EPHA5, OR3A1, CDX4, AFDN, HUNK, H2AC18, FBXO24, GPR4, COL19A1, PHAF1, ELP6, UFL1, COBLL1, HABP4, KCNC4,
FAM162A, ICA1, CFAP70, S100A5, PXMP4, ZBTB44, NGB, ELOA2, CAPN5, CYP7B1, ACHE, GUCY1A2, COL9A2, CYP11B1, CABP2, FGF20, RBM12B-AS1, TP73, AKAP5, HLA-DMA, MIP, CCDC30, CFAP74, RALGAPB, MYT1L,
IL1A, SPSB1, SCRN3, CEMP1, SHB, PDE11A, IKBKB, ZNF614, BOLA1, CPSF4, HIKESHI, TLX3, NKX2-8, DTNB, CBARP, LFNG, PPP2CB, HTR7P1, MC4R, ATP4A, LARGE1, RPS10, NDST3, CRYBA2, TAS2R13,
MYL7, SLC5A7, COLQ, PPP2R2D, SLC18A1, ZIC4, LOC100130741, ASIC3, MECP2, CHRNA10, GRIN2B, PPP1R37, RAPGEF3, TCOF1, RFPL3, TAF4, SAFB, C1GALT1C1, CDKN2D, ATP8A1, SIM1, SDK2, NPAS2, STX7, NPY6RP,
GML, SDHD, KRIT1, NTHL1, DOCK9, CRYAB, PTPN1, TNNI3, FARP2, RASAL2, ZNF787, PLEKHH3, ANKRD1, RPS24, GP9, DHRS1, SLC7A2, PHLDA3, LRIT1, RAD17, SH2D3C, PAX4, UGGT2, SCNN1B, SH3BP2,
SLC35E2A, DNAAF1, HTR7, MAGEB4, PPY2P, CRLF2, EXTL1, POLL, BRSK2, ICOSLG, NOL4, TNFRSF21, DPY19L2P2, LPA, EFR3B, MPIG6B, NUCB2, TECPR2, LAMTOR5, PCDHGA11, MLNR, PIDD1, HK1, KLK15, LRP6,
LYZL6, SMC6, SFRP4, ITGA1, KLF8, PVT1, HOXB6, SOX14, TRADD, CYSLTR1, ZNF440, FBXO2, PUM3, MBL1P, SLC16A3, SLIT3, INSRR, CACNG1, IL21, BST2, TJP3, OR2H1, ZC3H7B, DSG2, KIF3C,
LCMT1, GSN-AS1, EPS15L1, SLC12A3, MYO7B, MAPK8IP1, FLJ11292, RPL13, ANKRD6, TIE1, EPB41L5, BIRC7, KIAA1614, FRMD4B, CHRNA4, SORT1, LHX5, RHAG, FADS3, NEUROG2, KCNB2, MGST2, CENPE, TXNL1, AVPR1A,
TNXB, MAPK4, OPRL1, KCNA6, GPATCH4, FOXD2, ESRRB, GUCA1A, SYPL1, CHAF1A, BEST1, TBL1Y, GPR161, P3H3, FGD2, SEMA3B, GTF2H3, FAM86B1, CYRIB, ELOVL6, MCAM, CCDC198, RS1, ORC4, ARSD

Down-regulated or lower (300):
ABHD8, ACRV1, ACSBG1, ADAM18, AGO2, AGPAT3, AIMP1, ALDH9A1, AMDHD2, AMH, ANAPC13, ARC, ARFIP2, ASCC1, ASIC1, ASPSCR1, BATF, BCAS2, BRCA2, BRIP1, BRIX1, BTAF1, BUB1, C1QL1, C1QTNF3,
CABYR, CADM3, CARF, CARS2, CASK, CBX1, CCDC88C, CCHCR1, CCNT1, CCR10, CD247, CDC14B, CDK12, CDK13, CDK20, CEACAM21, CENPO, CETP, CHKA, CHML, CHMP7, CHRNB3, CHTOP, CHUK, CILK1,
CLN6, CNOT8, CNTLN, COG4, COL5A3, COPB2, CPAP, CR1, CSRNP2, CTCF, CYP3A43, DALRD3, DBF4, DDAH1, DDX23, DDX28, DGKG, DIABLO, DICER1, DNAJC24, DNMT3L, DZIP3, EDRF1, EED, EIF4G2,
ENOSF1, ERCC3, ERLIN2, EXT2, F10, F9, FAABTP, FASTK, FBXO22, FCHSD2, FEM1B, FES, FGF1, FKBP15, FLJ20712, FMO4, FOCAD, FUT7, G6PC1, GALT, GAN, GATD3, GC, GCLM, GEMIN4,
GFM1, GHR, GID4, GMEB1, GNG12, GNL2, GOLGA8H, GOSR2, GRIK1, GRIK2, GRK3, GRK4, GSS, HAUS3, HBEGF, HINFP, HMGXB3, HNRNPA1, HNRNPH2, HNRNPM, HSD3B2, ICE1, IFNA10, IFNG, IFT46,
IFT52, IK, IL19, IL24, IL9, IMPG2, ING1, INPP5J, IRF3, KAT2B, KCND3, KDM4A, KDM4C, KIF4A, LILRB4, LOC157562, LRAT, LRRC42, LSM12, LSM14B, MAIP1, MC3R, MDH2, MEF2A, MGA,
MIEF1, MINAR1, MKRN2, MORC3, MRPL3, MTERF1, N4BP2L1, NAA15, NAT9, NBAS, NBN, NCAPH, NDE1, NDUFA9, NEK2, NFRKB, NKX2-2, NPTX2, NRSN2, NUDT1, NUDT6, NXPE3, NXT2, OARD1, OLFM4,
OSBP, OSM, PDIA5, PDS5B, PEX12, PGGT1B, PHF10, PLA2G2D, PLA2G3, PLPPR2, PNP, POU6F1, PP14571, PPP1R10, PPP4R4, PRB1, PRKD1, PRPF18, PSG11, PSMB8, PSMG2, PTBP1, PUS7L, PYCR3, RAB7A,
RAC1, RAPSN, RASSF1, RBM48, RBM4B, RCC1L, RCE1, RIOK2, RIPK4, RMDN3, RNASEH2A, RNASEH2B, RPE65, RPGR, RPL12, RPL21, RPL23A, RPL24, RPL32, RPL39L, RPL41, RPL7A, RPLP0, RPS18, RPS23,
RRAGB, RRP8, RSRC1, SCFD1, SDAD1, SDF2, SENP5, SERPINF2, SH2D4A, SLC15A1, SLC18A2, SLC19A1, SLC25A14, SLC25A17, SLC38A12, SLC44A1, SLC5A5, SLC66A2, SLCO1A2, SLIT1, SMCO4, SND1, SNIP1, SNRNP200, SNU13,
SRP72, SRPRB, SSX2IP, STC2, STK17A, STRA13, TAF5, TAF7, TCP10L3, TENT5C, TGDS, THEM6, TLK1, TLX2, TMCO1, TMEM258, TMEM39A, TOP3A, TP53BP2, TPTE, TRAF6, TRIB3, TRIP13, TRIP4, TRIT1,
TRMT9B, TSPAN6, TUBB4B, TWF1, TXNRD3, UBASH3A, UGT2B15, USP6NL, VAV1, WBP11, WDR76, WEE1, WSB1, YPEL1, YWHAE, ZBTB6, ZKSCAN3, ZNF180, ZNF208, ZNF225, ZNF23, ZNF24, ZNF3, ZNF35, ZWILCH
